Gene list: Aspirin_NCI-H596
Species: Homo sapiens
Database: Harmonizome dataset Tahoe Therapeutics Tahoe 100M Perturbation Atlas
Description: Aspirin perturbation in NCI-H596 cell line (Tahoe Therapeutics)
Set type: drug perturbation
Association: gene-drug perturbation associations by differential expression of gene following drug perturbation
Measurement: gene expression by RNA-seq

Increased expression (43):
- FMN1 (formin 1)
- MATR3 (matrin 3)
- EGFR (epidermal growth factor receptor)
- NAV2 (neuron navigator 2)
- UBR5 (ubiquitin protein ligase E3 component n-recognin 5)
- HSP90AA1 (heat shock protein 90 alpha family class A member 1)
- KMT2C (lysine methyltransferase 2C)
- BHLHE40 (basic helix-loop-helix family member e40)
- ENO1 (enolase 1)
- GOLGA4 (golgin A4)
- ZNF292 (zinc finger protein 292)
- EIF1 (eukaryotic translation initiation factor 1)
- MYCBP2 (MYC binding protein 2)
- PABPC1 (poly(A) binding protein cytoplasmic 1)
- PDE10A (phosphodiesterase 10A)
- BIRC6 (baculoviral IAP repeat containing 6)
- PTMA (prothymosin alpha)
- NFAT5 (nuclear factor of activated T cells 5)
- FNDC3B (fibronectin type III domain containing 3B)
- PCBP2 (poly(rC) binding protein 2)
- DCBLD2 (discoidin, CUB and LCCL domain containing 2)
- VCL (vinculin)
- SPAG9 (sperm associated antigen 9)
- HSP90AB1 (heat shock protein 90 alpha family class B member 1)
- RBPJ (recombination signal binding protein for immunoglobulin kappa J region)
- PTK2 (protein tyrosine kinase 2)
- BTAF1 (B-TFIID TATA-box binding protein associated factor 1)
- P4HA1 (prolyl 4-hydroxylase subunit alpha 1)
- PGK1 (phosphoglycerate kinase 1)
- MYO1E (myosin IE)
- GPRC5A (G protein-coupled receptor class C group 5 member A)
- PARD3 (par-3 family cell polarity regulator)
- SPTBN1 (spectrin beta, non-erythrocytic 1)
- TBC1D22A (TBC1 domain family member 22A)
- GPC6 (glypican 6)
- GBE1 (1,4-alpha-glucan branching enzyme 1)
- IMMP2L (inner mitochondrial membrane peptidase subunit 2)
- ZFAND3 (zinc finger AN1-type containing 3)
- TPT1 (tumor protein, translationally-controlled 1)
- ITGB1 (integrin subunit beta 1)
- ERRFI1 (ERBB receptor feedback inhibitor 1)
- PTPRM (protein tyrosine phosphatase receptor type M)
- FAM13A (family with sequence similarity 13 member A)

Decreased expression (60):
- FN1 (fibronectin 1)
- HERC4 (HECT and RLD domain containing E3 ubiquitin protein ligase 4)
- AKAP12 (A-kinase anchoring protein 12)
- COL5A2 (collagen type V alpha 2 chain)
- PKM (pyruvate kinase M1/2)
- TMSB10 (thymosin beta 10)
- VIM (vimentin)
- RNF213 (ring finger protein 213)
- STC1 (stanniocalcin 1)
- SOD2 (superoxide dismutase 2)
- SERPINE1 (serpin family E member 1)
- HSPA5 (heat shock protein family A (Hsp70) member 5)
- GAPDH (glyceraldehyde-3-phosphate dehydrogenase)
- NAP1L1 (nucleosome assembly protein 1 like 1)
- ASPH (aspartate beta-hydroxylase)
- HMGA2 (high mobility group AT-hook 2)
- RIGI (RNA sensor RIG-I)
- LRRFIP1 (LRR binding FLII interacting protein 1)
- TAS2R14 (taste 2 receptor member 14)
- CD44 (CD44 molecule (IN blood group))
- ERO1A (endoplasmic reticulum oxidoreductase 1 alpha)
- NF1 (neurofibromin 1)
- OSMR (oncostatin M receptor)
- B2M (beta-2-microglobulin)
- PRELID2 (PRELI domain containing 2)
- CCNI (cyclin I)
- PDE4D (phosphodiesterase 4D)
- SLC38A1 (solute carrier family 38 member 1)
- MAP1B (microtubule associated protein 1B)
- AGAP1 (ArfGAP with GTPase domain, ankyrin repeat and PH domain 1)
- NAV1 (neuron navigator 1)
- CD55 (CD55 molecule (Cromer blood group))
- RPS8 (ribosomal protein S8)
- HSP90B1 (heat shock protein 90 beta family member 1)
- SLC38A2 (solute carrier family 38 member 2)
- BRIP1 (BRCA1 interacting DNA helicase 1)
- ZSWIM6 (zinc finger SWIM-type containing 6)
- FTH1 (ferritin heavy chain 1)
- AHNAK (AHNAK nucleoprotein)
- TRIO (trio Rho guanine nucleotide exchange factor)
- MAP4 (microtubule associated protein 4)
- LDHA (lactate dehydrogenase A)
- RUNX1 (RUNX family transcription factor 1)
- MMAB (metabolism of cobalamin associated B)
- ANXA2 (annexin A2)
- MDM2 (MDM2 proto-oncogene)
- DST (dystonin)
- RPL11 (ribosomal protein L11)
- CNKSR3 (CNKSR family member 3)
- ANO6 (anoctamin 6)
- NDRG1 (N-myc downstream regulated 1)
- LMO7 (LIM domain 7)
- IGFBP3 (insulin like growth factor binding protein 3)
- NAMPT (nicotinamide phosphoribosyltransferase)
- HIVEP2 (HIVEP zinc finger 2)
- PSD3 (pleckstrin and Sec7 domain containing 3)
- PRKCA (protein kinase C alpha)
- JMJD1C (jumonji domain containing 1C)
- DSCAM (DS cell adhesion molecule)
- JARID2 (jumonji and AT-rich interaction domain containing 2)
